# CPC008 VCAP 6H-2-chloro-7-methoxyphenothiazine-10.0

Organism: Homo sapiens
Source: Enrichr library LINCS L1000 Chem Pert
Set type: genes differentially expressed after treatment with a drug or compound
Resource: https://clue.io/

Up-regulated or higher (13):
HEMK1, CALCB, ACTL8, MIF, BABAM2, CRYZ, AKR1C1, GDI2, EIF5B, ACO2, ALDH6A1, CASKIN2, BLK

Down-regulated or lower (22):
ZNHIT1, TM9SF1, NOTCH1, HUS1, MAB21L1, ZRSR2, PATJ, TAX1BP1, PIP4K2A, ASB8, SOS2, GSAP, ARHGAP19, ITGA2B, PSMA2, PIP, IFT74, ZNF93, NPRL3, OCEL1, HMOX1, GJB3
